Organism: Homo sapiens
Source: Enrichr library Sciplex Drug Perturbation Signatures 2025
Set type: genes differentially expressed after treatment with a drug or compound
Resource: https://jaspar.elixir.no/

Up-regulated or higher (500):
HEXA, ALDH3A1, HDLBP, OPHN1, SERINC5, CYSTM1, RRBP1, CALU, MCU, WDR72, PPP4R3A, PICALM, EIF4G3, GPAT3, PRMT9, CREB3L2, ALCAM, MBNL1, GOLM2, TLE1, PHACTR2, NEDD9, ITGAV, MGST2, ZFHX3,
SAMD4A, ATP6V1D, TDRD3, DUSP16, FCHSD2, ABHD2, ABCC1, SH3PXD2B, RPS6KA3, RAB10, KMT5B, FBN2, WAC, SFTPA2, RPL12, ABL2, TNRC18, SLC33A1, TRAK1, SLC7A11, LYRM4, CREBRF, RFX7, PTBP3, ASAH1,
SUN1, PNRC1, IGFBP4, MTCL1, MAP4K4, KPNA1, DOCK4, UBE2D3, RPS16, ZBTB4, BCL2L1, ABTB3, BICC1, PRSS23, ZNF331, MAP4, TTC28, ZSWIM6, MYADM, DNAH14, PTK2, NR4A2, ATXN7L1, PROSER2, GPC1,
UACA, TMEM41B, GBE1, PLEKHH2, SSH1, FMNL2, FBXL20, ZFP36L1, WWP1, MPG, SULF2, GCNT3, GCLM, INPP4B, PRKCA, ERN1, HEATR5A, UNC5D, AGPS, LDLRAD4, FPGS, RPL15, FILIP1, IGF1R, HSPA9,
PATJ, PLCD3, AVL9, CLASP1, SVIL, PGM2L1, SEC31A, SKIC3, SLC35F6, SPRED1, KMT2C, PAPPA, GCNT2, SPAG9, ZHX2, PDK4, BAIAP2L1, MIB1, FHIT, KPNA4, CREBBP, JUP, ATP6V0A1, GOLGB1, TM9SF4,
USP54, PTGR1, CHORDC1, RBM47, GALNT15, ZBTB38, EPS8, AFDN, REV3L, UCHL1, YIPF4, RPS19, CLDN2, TMEM131, PRKCE, ANKS1B, AKAP12, ZNF609, TIGAR, ARHGEF3, SEMA3A, AP2B1, TNFRSF10D, RNF10, PXMP2,
SMIM14, ERC2, DCAF10, LRP10, ATXN10, FSTL4, CTSB, MATN2, ITGB1, ZNF33B, AFF4, XRN1, AKR1C1, PAWR, CERT1, CYRIB, TRIP12, ESYT2, EPHX1, TMEM106B, TGFBR1, ATXN3, FBXO22, CDPF1, PTPRF,
RHOQ, RASEF, ANTXR1, BIRC6, FOSL1, RNF213, TRAM1, SP100, OSBPL10, RBMS1, NBEAL1, ARHGAP5, LGALS3BP, TSPAN14, GEN1, NR4A3, ASCC3, CPNE4, UNK, CTSS, FNDC3B, CAMK1D, LTBP1, PLS3, GABARAPL1,
CLMN, RNF19A, PDXK, CHD9, RAB1A, NSMCE2, SLCO3A1, SPATS2L, TGOLN2, SOX4, ANK3, FOXN3, PCYOX1, ABCC4, RARRES1, VTN, CTSD, KIAA0319, MUC5B, OSBPL1A, RPL13A, IGFBP3, KIAA0319L, LTAP1, SLC7A5,
BAZ2B, FOSB, THSD4, HSPA8, RALGPS2, INO80D, SMURF1, SMOC1, MYO1E, CBFA2T2, GAREM1, IQCJ-SCHIP1, SDC1, ETFA, VPS13C, GRAMD1A, GALNT1, CFLAR, NRG1, BRD4, RPS6, CLIP4, PFKFB3, PCCA, GLG1,
NF1, PRXL2A, ZYG11B, PPARGC1A, FRMD5, TMCC1, MAML3, LCORL, MCTP1, GPR137B, DSCAM, CLIP1, ZMAT3, ARL4C, NINL, ZBTB20, ERBIN, MAP3K8, DUSP5, NUMB, NT5C2, CALR, COPA, DOCK5, EHD2,
FANCC, EFNA5, TEAD1, TRIO, ZMAT4, NKTR, ATP8B1, SEPTIN9, TBC1D5, FN1, SOS2, MICU1, LNX1, VASH2, MYOF, CTSL, GPR135, SYNRG, SCAF11, VDAC2, F5, WNK1, SMAD2, KLHL5, GPCPD1,
LDHB, IBTK, MDM2, DST, KAT6B, USP15, CCNT2, SCARB1, STAT3, PIGL, MYO1B, CPPED1, RPS5, APPBP2, PPP1R13B, PRICKLE2, PKN1, CUL5, LOXL2, TM7SF3, SLC35F5, NBEA, SYNJ2, YWHAZ, PCSK5,
LPP, NCKAP1, RAP1GAP2, ZSWIM5, CEP95, WDFY3, MTA3, FAM13A, TGFBI, PARP4, ROCK2, GOLM1, NSD1, CD99L2, RIN2, VCAN, CEP85L, ARHGAP12, RNF115, MAST4, UBAP1, TENM3, EDARADD, MRTFA, SMAD3,
TNFSF15, IDH1, AFF1, MEGF8, CYB5B, TGFB2, GOLGA4, CA12, ABCC5, TGM2, FAM13B, SETBP1, TNS3, LHFPL2, MTHFD1L, SESTD1, ACER2, RAI14, SYNE1, NTN4, ERMP1, KYNU, RAD23B, TACC1, CDC42BPA,
TMOD3, GSR, IP6K2, FBXO11, CMIP, MRTFB, SH3RF1, TRIM33, PTPRS, RNF103-CHMP3, EXOC6B, PLA2G4A, TANC2, PHLPP1, ITGA2, ACYP2, PDE3A, MFHAS1, BMPR2, MAML2, MSI2, CLCN3, NUP98, SIL1, PLCB1,
IGF2R, CDH17, UBE2H, HKDC1, STRN3, KIFC3, SLC23A1, EPHB2, LASP1, NR3C1, DAPK2, NFAT5, EGFR, PRAG1, BAX, IL1R1, ASAP1, WWC1, DHRS3, GLS2, ANKRD28, LITAF, ELL2, MAP1B, CSTPP1,
RHCG, CCND3, PCNP, IMMP2L, NIPAL3, PTEN, RRM2B, PRKCSH, SPATA6L, COL4A5, ARIH1, GRN, CPEB4, RABGAP1, HIPK3, BPTF, TRAPPC6A, SIPA1L3, TMEM263, RBM20, HECW1, AAK1, RPS27L, STAT1, SLC25A12,
APP, PARP6, PARD3B, LIMCH1, P3H2, MARCKS, DYNC1H1, TM4SF20, SAMD5, EBF1, DPP7, VPS35L, FAM107B, HLA-E, MAVS, ARHGAP26, SMIM44, XPC, KIRREL1, MBNL2, AKT3, PDS5A, RARB, ABLIM1, NAMPT,
CP, AKAP13, GCC2, LRMDA, TFDP2, JARID2, MLEC, RBPMS, TRA2A, ATP1B3, CNNM2, LTBP3, AGFG1, PDGFD, CPLX2, SQSTM1, TP63, RHPN2, CABLES1, ORAI2, EVA1C, FGD6, FNDC3A, BLTP1, ZNF566

Down-regulated or lower (499):
AATF, ABCC3, ACACA, ACACB, ACAD10, ACSL3, ACTG1, ACTN4, ADAM10, ADD3, AGAP1, AGR2, AHNAK, AHNAK2, AK4, AKR1B10, AKR1C2, AKR1C3, ALDH18A1, ALDH1A1, ALKBH5, ANLN, ANP32A, ANP32B, ANXA1,
AOPEP, AQR, ARHGAP11B, ARHGAP35, ARHGDIA, ARID2, ARRB1, ASH1L, ASPH, ASPM, ATAD2, ATAD5, ATP5F1E, ATP5MC1, ATP5MC2, ATXN1, AVPI1, B4GALT5, BAZ1B, BBX, BCAS2, BCR, BICD1, BMPR1A, BRCA1,
BRCA2, BRI3BP, BSG, CACNA1D, CACNA2D1, CADM2, CAPRIN2, CAPZB, CASD1, CCDC125, CCDC150, CCDC47, CCDC6, CCDC88A, CCNI, CCT5, CDK12, CDK19, CEACAM6, CENPE, CENPF, CENPO, CENPP, CEP128, CEP350,
CHAF1A, CHCHD3, CHLSN, CLIC4, CLIP2, CMC1, CMSS1, CNKSR3, CNNM1, CNTN1, CNTNAP3B, COA1, CORO2A, COX8A, CPT1A, CRIM1, CSDE1, CSE1L, CSGALNACT1, CSNK2A2, CTBP2, CTNNA1, CUX1, CYFIP1, CYP24A1,
DAPK1, DCAF6, DCAF7, DDX56, DENND1A, DENND6A, DHDDS, DIAPH3, DIDO1, DIS3L2, DLG1, DLGAP4, DLGAP5, DNAJC5, DNASE1, DNM1, DNM2, DOCK10, DOCK6, DSCAML1, DTNB, ECT2, EDF1, EFTUD2, EHMT1,
EIF3A, EIF4B, EIF4ENIF1, EIF4G1, ELMO1, ELOVL2, EMC3, EMP2, EMSY, ENO1, EPC1, ERC1, ETV6, EXOC6, FADS2, FAF1, FAM168A, FANCA, FANCI, FBL, FBXO17, FER, FGFR1, FHL2, FKTN,
FLNA, FLNB, FOXM1, FRMD3, FRMD4A, FTH1, FTL, GAPDH, GART, GCLC, GFPT1, GIPC1, GNB1, GNPDA1, GPBP1, GPRC5A, GPS2, GPX2, GRAMD1B, GRB14, GTF2I, H1-10, HACD2, HADHA, HECTD4,
HJURP, HM13, HNRNPA2B1, HNRNPF, HNRNPR, HNRNPU, HP1BP3, HSP90B1, HSPD1, IARS1, ICE1, IGBP1, IGSF11, INTS6, IQGAP1, IRS2, ITGA3, ITGA6, ITSN1, JMJD1C, KANSL1, KARS1, KATNBL1, KIF11, KIF14,
KIF18B, KIF20B, KIF4A, KIF5B, KLF5, KLHL20, KMT2A, KNL1, KNTC1, KPNB1, KRT18, KRT7, KRT8, KRT81, KTN1, LARP1, LARS2, LBR, LCLAT1, LDHA, LDLR, LGR4, LIN52, LIN9, LOC112694756,
LRCH3, LRP5, LRP6, LRPPRC, LRRFIP1, LSG1, LTBP4, LTBR, MAP3K20, MAPK1IP1L, MARCHF6, MASTL, MCM4, MCM8, MED12, MED13, MED13L, MEGF9, MELK, METTL16, MIS18BP1, MKI67, MKLN1, MLH1, MPHOSPH9,
MPP3, MRPS34, MSH3, MTBP, MTDH, MTHFD1, MTUS1, MUSK, MYO19, MYO5C, NAA15, NARS2, NCAPD2, NCAPG2, NCOA2, NCOA3, NCOR1, NEDD4, NEIL3, NEO1, NFE2L2, NHSL1, NOLC1, NOP58, NQO1,
NSD2, NT5C3A, NTS, NUCKS1, NUP107, NUP153, NUP88, OLFM2, OSGIN2, OTUD7B, P4HB, PA2G4, PARD3, PBX3, PCDH9, PCDHB16, PCED1B, PDE10A, PDE4B, PDE4D, PDE8A, PDIA4, PECR, PFN1, PGP,
PHB2, PHF21A, PHF3, PHGDH, PIBF1, PIK3C2B, PITPNA, PKM, PLCE1, PLCH1, PLCXD3, PLEC, PLEKHA6, PLP2, POLA1, POLG2, POLK, POLR1A, POTEF, POU2F1, PPM1G, PPP1R9A, PRC1, PRDX1, PRIM2,
PRKDC, PROC, PROCR, PRPF3, PRPF38B, PRPF40A, PRPF8, PRR11, PRRC2C, PSEN1, PSMA4, PSMD5, PSPH, PTBP1, PTGES3, PTMA, PTMS, PUM3, PUS7, R3HDM1, RAB6A, RACK1, RAD18, RAD9A, RALGAPA1,
RALY, RAPGEF1, RASSF9, RBL1, RBM10, RBM15, RBM39, RBM6, RCOR1, RERE, RFWD3, RFX2, RFX3, RGS3, RILPL1, RNF111, RNF216, RNGTT, ROBO1, ROCK1, RORA, RPL19, RPL23A, RPL27, RPL30,
RPLP1, RPP38, RPS11, RPS2, RPS21, RPS29, RPS3, RPSA, RSF1, RSL24D1, RSRC1, S100A10, S100A6, S100PBP, SAE1, SBF2, SCD, SECISBP2L, SERPINA2, SERPINB1, SET, SETD2, SHCBP1, SHOC2, SIK3,
SIPA1L1, SLC12A2, SLC1A5, SLC25A43, SLC39A11, SLC45A4, SMC3, SMC4, SNRPB, SOCS4, SPATS2, SPINT2, SPTAN1, SQLE, SRBD1, SRPK1, SRRM1, ST6GAL2, STAT5B, STRN, STX8, SUPT3H, SYMPK, SYT1, TAF15,
TAOK3, TBC1D8, TBCD, TC2N, TCF12, TCOF1, TEAD4, TET3, TFCP2, TFRC, TGIF1, THADA, THRB, THSD7A, TIMM17A, TK1, TLK2, TM4SF1, TMEM135, TMEM161A, TMEM184B, TMSB10, TMTC2, TNFRSF1A, TNPO1,
TOM1L1, TOP2A, TOP2B, TOP6BL, TP53, TPI1, TPM1, TPM4, TPR, TPX2, TRA2B, TRAP1, TRERF1, TRIM28, TRIP4, TSC2, TUBA1B, TUBB, TUBD1, TXNDC12, TXNRD1, UBB, UGDH, UNC13A, USP25,
VCP, VDAC1, VMP1, VPS51, VPS72, VRK1, VTA1, VTI1A, WDHD1, WDR20, WDR62, WWOX, WWP2, XPO1, XPO5, XPO7, XRCC5, YWHAE, ZC3H3, ZCCHC7, ZFAND3, ZFC3H1, ZNF638, ZZEF1

Gene set: A549 MLN8054 10UM 72H
